# Cell-essential genes and growth restrictive genes in K-562

Organism: Homo sapiens
Source: BioGRID ORCS
Library: CRISPRn (Bassik, 2016) (CRISPRn, knockout, Cas9)
Format: Pool, negative selection
Genes scored: 18509
Analysis: CasTLE
Hit criterion: Score.2 (p-Value) <= 0.05
Study: Morgens DW (2016), PMID 27159373

Negative CasTLE scores correspond to decreased growth, positive CasTLE scores indicate increased growth

Hits (1877):
NARS1, MICOS10, SNAPC5, PAK1IP1, DDX56, SPC24, RPL18, POLR3H, MTRF1L, HIRA, RPL37, RPS8, WDR74, TIMM23, PELO, RPL11, POLR2J3, TRAPPC8, SCD, RPL10, RRM1, RAN, NCBP2, POLE2, MVD,
TRNAU1AP, RPS19, HSPE1, CDAN1, POLR3K, MRPS23, RPS13, POLR2L, USP5, RPL21, MRPL43, LUC7L3, TRMT112, PRMT5, TTC27, NEDD8, POLR2E, RPL36, MRPS11, ZMAT5, SNRNP200, NDUFB11, NOA1, TRAPPC1, VPS4A,
GINS1, SMC1A, PET117, RTTN, MRPL20, MRPL28, TSEN34, RPP30, MED17, POLR2H, SLC7A6OS, CPSF1, RCL1, PTPMT1, SERBP1, RPL19, NOP2, PRPF8, UROD, TPT1, CDC27, SNRPD1, NBPF11, MARS1, PSMD2,
RPP40, SRSF3, EIF1AX, SUPV3L1, CHORDC1, NOB1, VARS1, PGAM1, POLA2, TRMT61A, MED9, PPIL1, H3C14, TUBGCP4, TICRR, RGP1, PPAT, RPL34, TXNL4A, MRPS18A, RBM19, FABP5, ZNG1E, NPIPA2, MVK,
SF3B3, SEH1L, CDC16, SAE1, CIAO3, MRPL23, MED8, MRPS26, TBC1D3, RPL17, PSMB7, MED12, H3C15, RPS15A, DTYMK, TRAPPC4, MICOS13, SNF8, RFC3, RPS11, ACTR6, MYC, RPLP0, THAP1, NDUFB6,
TUBG1, PSMB2, PDE4DIP, BRF1, PCNA, STRAP, SNRPE, RPL32, LTO1, GTF3C1, TNPO3, RPS24, ESPL1, MRPL36, CENATAC, MRPL54, DNM1L, MFAP1, MAPK14, RBBP6, RPS23, REXO2, PDXK, MRPS27, RBMX,
TCOF1, ZNHIT2, CDC123, PRAMEF17, ATP5ME, NXF1, YARS1, CTPS1, TRIAP1, RPL4, YBEY, NPIPA1, WDR82, ZCRB1, RFK, TONSL, ATP5PD, MALSU1, ABL1, NBPF15, UBA52, CDK7, RPS29, RPS28, SCAP,
MED7, RPL3, RPL15, VPS35, NAMPT, TRAPPC11, TFB1M, POLR1C, NPIPB5, TIMELESS, MAGOH, WDR1, UFL1, POLR3A, PFN1, NEMF, RPL8, MED26, MRPS2, PRPF6, SRSF7, RPL35, RPL10A, USE1, POLRMT,
CDC5L, CAD, RPL9, PSMA2, RBM28, GTPBP10, LSM5, RNGTT, RPL23A, PLK4, RPL27A, LSM7, RNF152, RPL35A, SPC25, RPS17, KRTAP2-2, MIS12, MTMR3, MRPL53, RTF2, RPS10, METAP2, PGS1, GLRX5,
CDK1, LSM1, MCMBP, MED28, CFAP298, SARS1, PDCD2, TRRAP, MRPL17, UBL5, RPS27, MED21, SMARCB1, STAT5B, HSPA9, TAF3, RECK, MAPKAP1, NFS1, PCYT1A, FIBCD1, TEDC2, RPAP1, DCTN3, NUP93,
FIP1L1, PPP2R1A, MRPS6, TPI1, RBFA, RPL28, POLR2I, VPS29, MRPL57, MRPS35, TINF2, H2AC13, EIF2S3, UTP4, LSG1, RPL23, LRR1, CDC26, PNPT1, PNO1, THOC2, SNRPF, TADA1, METAP1, SYS1,
RPA3, COX17, EIF3G, HBS1L, MRPS9, TUBB, MTBP, TRA2B, USP17L22, CDC45, CTU2, NGRN, URM1, CRCP, COA7, TGS1, RPSA, SF3B2, PSMB6, CTCF, SNRPA1, DCTN5, METTL3, NDUFAB1, MRPL15,
TARS2, YDJC, BCR, POLR2G, NOP58, RPS3A, ENO1, DNAJC21, NOL6, GINS3, RPL18A, GINS2, PRPF19, TBC1D3H, PPIAL4C, SKA3, THAP11, PPA1, SDAD1, RPP21, DMAC1, KTI12, RPL7A, MRPL46, MED14,
RPS4X, RPS27A, EIF3CL, RIF1, PDRG1, NOC4L, HNRNPK, VPS25, RAB36, CDIPT, SPDYE2B, POLR1F, MRPL38, SARS2, GAB2, AAGAB, TIMM22, MRPL37, RAD9A, RPL30, DLST, NUP88, NSMCE3, MRPS21, SNRPD2,
MED30, LYRM4, RNPS1, UQCRB, RPAP2, TXNRD2, NIP7, DHX9, RGPD5, RAD51D, SNRPD3, NUMA1, POLR2B, ATP5MG, NUP58, RSL24D1, PGLS, RIMBP3C, POLR2D, MRPS5, FXN, H2AC18, PSMB3, RHNO1, TBC1D3F,
NMD3, UTP15, RPS9, VEZT, PSMC5, PES1, PRPF18, UTP23, MRPS16, RPS21, RMI1, CMIP, MRPL39, NPIPA3, EEF2, EIF4G2, SPDYE2, PSMD14, NELFE, FAM86B1, MMGT1, CDC73, GRB2, RPS19BP1, CEP295,
SNRNP25, RBM39, TSR2, PDS5A, SNAPC2, FARSB, UFSP1, CSNK1A1, MRPS7, EIF3A, MRPS12, NSMCE1, MPHOSPH10, MBD3L4, FAU, DNAAF10, YKT6, PDCD6, EXOSC4, MED10, CHCHD1, ELOB, TBCA, MTA2, RACK1,
LSM4, ROMO1, SRRT, LRP8, USP17L13, PMPCB, NKAP, SOD1, GART, DDX49, ATP2A2, WDR75, TPM2, PDPK1, NUP214, NGDN, XRN2, PPIL4, RPS20, THAP12, ISCA2, EIF2B1, TCP1, POLR3E, ADSL,
H3-3A, NOLC1, UBR5, RPL27, SF1, RNASEH2A, LAMTOR2, NAA25, U2AF1, PRAMEF13, SDHB, RCOR1, RBM25, NAA15, SIGMAR1, SLC25A26, MRPL12, CIAO1, GTF2A2, MYBBP1A, MED19, VPS39, DHX8, POLR2C, PRC1,
CCT4, MTFMT, RPN1, PGD, NDUFAF3, SRPRA, PSMA1, MRPS10, SDF2L1, SNRNP27, SNX32, DUT, ATP6V0B, VCPIP1, FEN1, NBAS, POLR3B, SMU1, HSPA8, MRPL10, UQCC2, TP53TG3B, RPA2, RPS3, IPO11,
TOMM20, POLR1H, MED11, RPL5, CLTA, RACGAP1, PITRM1, MIPEP, COXFA4, CHMP6, SART1, LRPPRC, RAB6C, EIF4A1, PEX7, MRPS18B, KDSR, MRPS34, PRELID3B, MRPL34, TP53TG3C, ADAD2-AS1, TPRKB, RUVBL1, OSGEP,
NUDT21, PAG1, MED1, SULT1A3, COA5, ATP5F1D, FOXD4L4, METTL17, RAB35, MT1H, MPLKIP, SPINK4, RPS6, PPP4C, NDUFC1, TBC1D3G, SKA2, LSM12, SEC61G, SS18L2, HSF1, COASY, MIS18BP1, DOHH, NDUFAF6,
TFRC, BUB3, SMN1, IGLL5, GADD45GIP1, TOMM40, P2RX6, RRM2, RSPH14, MOCS3, WDR12, KLF16, UMPS, MTHFD2, RANBP1, MED22, RUVBL2, RPS15, TBC1D31, POLR1A, MARCKSL1, RPL26, USP9X, SKIC2, TXNL4B,
TKT, TRAPPC13, TSC22D2, SRRM1, CCAR1, RTEL1, PHF5A, SRP9, POLR2A, POLR3C, USP17L20, MAX, RPL38, RPL24, RPL31, GNE, TESK1, KIF11, FDXR, NCAPD2, ERCC2, COPZ1, NDUFA1, RPL22, CENPM,
CDK6, DSCC1, CCDC9B, ZDHHC8, C4orf46, CHMP3, XRCC6, SNAPC3, TCIRG1, UQCRC1, OTUD1, CHMP2A, COPB2, SLC1A5, MRPL58, AGAP9, POP5, AFG2A, TUBGCP5, ZDHHC23, MDN1, MED23, ETF1, NPIPA5, NDUFS1,
PBX2, UBA5, RBM12, WARS2, POLR1E, RMP64, HAUS7, PAF1, NDUFS2, NKAIN3, RPL6, ZNG1C, DOT1L, PSMG4, HARS2, XRN1, HDAC3, SRSF10, RASA4, EXOSC7, PTCD3, TUBA1C, MRPL51, PRELID1, MARS2,
COPS8, UXT, PRPF38B, NUP133, DDX52, AFG2B, MRPS17, NDUFAF5, RGPD6, WDR43, SSB, USP31, AQR, SLC2A9, OR4F16, PFAS, NAPA, SOS1, ZNF207, H3C2, ZBTB35, NAA38, GOLGA6L1, NDUFC2, SDHC,
PRPF4, OR11H12, CDS2, METTL14, MAD2L1, POLG, RPL14, PRAMEF5, NIFK, HSD17B10, RXRA, LRGUK, COX20, TMEM208, RPS7, BOD1L1, TP53TG3D, TNFAIP8, RPS25, BCCIP, MEPCE, RBX1, PTMA, USP17L21, PWP1,
ANKRD49, TSR1, RBM17, THG1L, RPE, PABPC1L2B, RNPC3, MMS19, MAK16, TUBB2B, GNPNAT1, TNIK, NDUFA8, WDR5, PSMD6, PRPF31, FDPS, OR10H5, RELA, ZBTB7B, FAM131A, CWC27, PGLYRP1, PATL1, TAF1C,
ATP5F1A, TMEM270, TRIM7, BHLHA15, ACTR10, MRI1, UBE2A, TRAF6, PSMA3, LRRC23, MRPS18C, RPL13A, C1orf87, NDUFB9, TIMM44, EIF5AL1, PI4KA, SP3, SMG7, SEPHS1, SAP30BP, PPIAL4A, COG7, ARL2, DAP3,
NALF1, SF3B1, VWA7, MAGEA10, ANKRD20A4P, NPAT, WDR18, PPIE, SF3A3, INTS1, HSPA5, YARS2, SMNDC1, IGBP1, MAPKBP1, ZC3H18, RCAN3, TBC1D2, REV3L, CCT2, OR4F6, CERS6, THAP7, GZMB, AS3MT,
COX11, NRBP1, URB1, RMND1, MPV17L2, MAF, MECR, ZNF157, MYOCD, COQ10A, DCTN6, ZNF597, TFAM, SNW1, ATP5PO, PDZRN4, CLEC2D, IGF1R, NAPG, TTC1, MTHFS, DDX55, THEM4, OR2M3, BRAT1,
MLPH, MRPS28, IMP4, RBMX2, MED13L, HSPA14, PSMC2, RARS2, MRPL22, CITED2, FAM50A, SEC61B, YAE1, SET, HAUS3, DDX1, KPNB1, LEO1, ANKRD20A2P, PRPF38A, FTH1, WBP2NL, SSRP1, COX7C, ZFP69,
DHFR, PSMD4, NLE1, DDI2, ATP6V1F, SOX1, FOXD4L3, ZFC3H1, MRPL40, SCO2, SMN2, INTS10, RASGEF1C, ZBTB7A, SLMAP, MTERF3, WDHD1, NOL11, DNAJC11, PEX5, FAM25G, NUDCD3, ILF3, ACSBG2, MRPL47,
EXOSC6, POLR1D, AIF1L, PPP1R37, RBM8A, LINC03124, TLK2, SUN5, NUDT4, MRPL33, MRPS22, TRIM33, SRSF11, MRPL32, XRCC1, DNAJA3, POLR1B, SUZ12, NOL10, ZFP41, SNRNP70, COA3, CALM3, MAD2L1BP, MRE11,
PSMA7, RLF, PUS1, MRPL55, HHEX, DNAJC2, PSMD7, CENPE, TPX2, GLRA3, LSM3, TRIM43, COX10, NPLOC4, IARS1, TMEM278, PDSS2, AP2A1, FTSJ3, GPKOW, UTP20, ICE1, ARID2, RANBP3, NOSIP,
LIPK, COQ6, ABCE1, RNF113A, PPP1R10, SRP19, OTUD5, STOML2, MRPS31, UBE2I, COX16, SETD1A, EARS2, PMM2, XRCC3, ZNF622, THOC1, TRPM3, SRSF1, CCNH, RPL7L1, UTP14A, MKI67, NAA20, SFSWAP,
TMEM242, METTL1, RPUSD4, TRAIP, RGPD1, ATP5MF, OGT, MRPS25, TEFM, RPL29, PPP1CB, NDUFC2-KCTD14, MRPL21, NFIC, TAF10, MBD3L5, YY1, ESS2, SEPTIN5, SND1, RICTOR, TAF8, PAPOLA, MRRF, MRPS30,
RPUSD3, DNM2, ZBTB12, PHAX, SLX1B, PABPN1, SBDS, IWS1, GCLC, EIF2B3, MRPL14, MTREX, PSMG3, PPOX, FAM149A, SCYL1, GOLGA6L10, ANAPC4, SDK1, RIOK1, GPR4, ALDOA, INTS15, RPLP1, TRIM24,
CLTC, ATP23, PAXBP1, MCM6, RAD51C, NCAPG, DPH1, CTDP1, MASTL, USP39, DNAJC8, AQP3, NDUFS5, PEX12, NDUFS8, CCL21, DNAJC17, RNF115, ZNF830, PTGES2, QRFP, SSTR4, TRUB2, NPAS1, VPS72,
GMPPB, MAN2B1, TBC1D3C, STXBP3, SSU72, BRIX1, DONSON, CFAP20, RBM33, UBC, TUBB8, LSM6, MRPL9, MTARC1, MRPL2, ST6GALNAC4, PAICS, DSN1, HCFC1, SPATA31A1, BOLA3, SERPINB5, SDHD, VPS16, NSFL1C,
OR4A5, DRAP1, MAD2L2, STRN4, FOXD4L6, TRIP13, SERGEF, MAT2A, GTF2B, TM9SF3, VIRMA, IPO8, POLR2M, TCF25, PPP1R11, ATP5F1E, NOTCH2NLA, CLNS1A, BANF1, LY75-CD302, YJEFN3, ERC2, TRPC6, NUS1, BUD31,
MEAF6, SLC31A1, EIF3C, OSBP2, RPL39, XPR1, GEMIN5, RPRD1B, SYT5, GATB, TOP2A, NPM1, C19orf33, HTATSF1, PQBP1, SIT1, PRIM1, PSMB10, IMP3, WRAP73, TP53RK, UVRAG, SF3B4, MRPL18, HNRNPU,
SNRPG, USP17L5, NUP153, VPS33A, GRSF1, MRTO4, COPS3, ARHGAP1, TAOK3, GHR, BBLN, EXOSC2, ZNHIT3, POLR2J2, ACRV1, SURF2, TRPM7, RPS12, ST13, NSF, DHX37, PMF1, GNAZ, DAPP1, SIRPA,
MRPL4, XPNPEP3, RNPEP, MRPL44, NOL9, PHB1, CCL27, SREBF1, ZNF653, PDE12, LSM2, CD44, FCF1, ANAPC13, TRIT1, TMA7, RCN2, CAVIN3, RAVER2, CYC1, POLR1G, GLRX, CENPX, TOM1L1, UTP11,
PPP1R14B, PREB, ZZZ3, INTS11, DAD1, AKIRIN2, RAB10, NRDE2, TXN2, SOCS7, CSTF3, COA6, TUBA1A, MTO1, VPS13D, BAP1, SCNM1, RAMAC, EIF6, SRSF2, CSTF1, MRPL41, DTL, PCF11, TIMM8A,
NAGLU, NAIP, USP17L26, ZNF74, TMEM42, MAPK1, MED31, PRDM15, COX5A, POLM, MNAT1, XPO5, UTP6, PSMA4, SCO1, MED15, PRORP, TOR1B, CHST13, MT1E, PTPN1, ZBTB2, UBXN7, PPP2R2A, PGA3,
TIMMDC1, MYB, SEC24A, TUBE1, TPM3, PKDCC, ZNF626, SASS6, PTCH2, NDRG3, UBA2, DYNLRB1, ITPK1, PWP2, CYCS, ORC3, OBSCN, RRM2B, NDUFA13, MAP2K3, TUT7, UBTF, ANKRD20A3P, SRRM2, NOL12,
C6orf136, PPA2, UBA3, POLG2, CCDC174, PPP1CA, HEMK2, TAFAZZIN, SERF2, ARFRP1, ZCCHC7, MAGIX, PLXNC1, TAF2, ELP6, TBX1, ZNF574, PHF13, MRPL11, RPL7, ZNF511, OTOP2, RRP12, FRY, RUNX2,
TSG101, SMC4, UBE2D3, HNRNPA1, PRAME, JAZF1, QRSL1, MT2A, MRPL27, RPS16, CDK12, PSMA5, ZCCHC9, TUBA1B, HSD17B12, SRPRB, EEF1A1, EIF5A, NUP210L, RPS5, OPRD1, ELF3, OR4F3, SF3A2, PROCR,
NUP54, EIF4G1, RAB1B, DSPP, UQCR10, POLR2K, CDC37, TAF1, PPM1F, RFC5, ISG20L2, CDCA8, OR2T2, ORC5, NDUFB5, VDAC1, TOP3B, PHLDA3, TMA16, XRCC5, EIF3H, VCY, RPL12, PDCD7, EIF3F,
ATP6V1B2, PABPC1, RRS1, INPP5B, ATR, TRIB2, MNT, RPRD2, TMEM52, RPF2, RHPN1, BDH1, TRAPPC12, LONP1, MFSD2A, TPR, COPA, SLC20A1, TMCO6, NDC80, UPF1, TELO2, MRPL16, TOMM22, LZTR1,
MBD3L3, MRPL19, ZC3H3, CHERP, SLC7A1, NT5C1A, LRRC46, PPIAL4D, ANKEF1, RTN4IP1, UBAP1, MAPK11, AIRIM, PARD6A, PRAMEF2, NANOG, ACTR2, TM7SF2, NAA50, DPH5, PTP4A2, TLE2, ERH, SLC25A46, P2RY4,
MBTPS2, BIRC5, ACAD8, SEM1, C1QBP, UROS, NFYB, TLCD1, ZBTB40, PPP1R8, SLC25A23, UBR4, DGCR6L, SMC3, USP14, NENF, MAP1LC3B, PPP2R3C, UFD1, PSIP1, COQ10B, ZSWIM7, CLTCL1, TIMM13, TEX26,
POLE, SF3B6, H4C15, PHLDB3, GDF10, RRP1, ZBTB17, MBOAT2, TRMT2A, PRDX5, TDRD6, RRP9, SNTG2, PLRG1, SERPIND1, RPS14, TNFRSF10B, RPN2, VPS37A, TSFM, RRAS2, VPS45, NOMO2, HINFP, SSX2B,
ZNF335, H2AC19, HUS1, HYAL4, YPEL1, RPS18, UFM1, SENP6, VWA8, PWWP2A, TOMM6, STAB1, ZMAT2, COX18, TMEM41B, NOP9, SLC16A10, SMC2, CHCHD3, USP15, PIN4, LTV1, SEPHS2, PLG, MRPL48,
H2AB3, HNRNPL, SRSF4, CEP44, ATL2, GTPBP2, PMCH, XPO1, ECHDC2, TTC31, TBCB, NUDT17, RTN3, PFDN5, SPCS2, COPB1, INTS5, MADCAM1, HUWE1, SLAIN2, TSLIG1, SNX4, URI1, PRMT9, PRPF3,
SPANXA2, TMEM151A, ANAPC15, PRSS36, NDUFB8, CDCA5, PSMB4, RRAGA, CYB5B, IMMT, PIP5KL1, SF3B5, NAF1, HGH1, NAA10, BRI3BP, VSIG2, MRPL1, RRP8, POLB, UTP18, PYM1, SUMO2, VMA21, PERP,
NANP, CA9, SNRPB, NMNAT1, PDSS1, RAB12, RFT1, KRTAP4-12, CEP41, RHOXF2, SPAG7, SLC9A3, ZNF124, NDUFAF7, COPE, THOC3, RIOK2, UBE3D, TMEM41A, BCL2L1, MRPL3, TRMT10C, H2BC18, EIF5, ZNF408,
TACC3, MAGI3, WBP4, BCS1L, MNMIP1, RPAP3, GFPT1, METTL5, JMJD6, UNKL, COG1, SDHAF1, TRMT1, NUFIP1, MCAT, XRCC4, COQ4, INTS6, SLC27A4, RIN3, CPSF4, PCYT2, PSTK, NUP155, PIK3C3,
SEMA4F, SRSF5, RPL37A, MRPS24, HMGN2, HAUS1, DGCR8, PLK3, CFL1, RPP38, PRICKLE3, MBD3L2, PPM1E, MYCL, NOP56, SKI, PPIL2, SEPSECS, MTPAP, PMPCA, CLEC3B, GGPS1, SMG6, POLD3, RHOXF2B,
SIRT7, TNFRSF13B, TOX3, GTF2F2, RRP7A, RPL13, CIAPIN1, MRPL50, GPN2, TBC1D2B, RTF1, TMEM200B, MCUR1, NADK2, SEC63, PRDX3, KRR1, MTCH1, H2AB2, RUNDC1, PPARD, PRPH, PLXND1, MEN1, SLC7A4,
SYDE2, SPTSSA, SOD2, MRM1, TAMM41, RNF8, SMIM22, MCPH1, TMED10, ZNF593, YEATS4, GTF2H3, PRDM6, NCR3LG1, RIC1, GTPBP4, WDR46, CDRT15P3, PFDN2, WNK1, HDGFL1, CHRNA10, GYG1, FBXO32, CYP11B2,
CLEC2B, ASB12, ADAD2, AVPR1B, ANAPC16, CMBL, GPR179, DNAJC15, GPR34, GPAT4, CLEC1A, GLRB, ARSF, IVL, CCDC122, IFT57, CELA3B, HS1BP3, GDF5, KIF9, C19orf44, OLFML2A, KDM6B, DUSP8, HNRNPA1L2,
BPIFB2, DHX58, KRT73, PRR34, CD3G, GAMT, CALCR, ZNF875, EGR2, AKAP4, ANGPTL6, CDH26, KIAA1958, IBTK, HAPLN3, RXRB, CNNM3, ADD3, HIP1, TASOR2, CLDN18, EXTL2, ITFG2, ARHGEF9, KIF14,
CADM2, FBXO25, INSC, CEACAM5, LMO3, AQP1, BPY2, BARX2, DEFB108B, CCDC68, CHCHD10, FOLR2, BCORL1, GBX2, ACTA2, GPNMB, CC2D2A, LMBR1L, TMEM82, CACNA1F, ATP6V1A, FAP, HADH, KRTAP4-6, DHRS4L2,
HHIPL2, CDH16, CYP2W1, CASP3, KDM5D, IFT122, ARHGAP28, GJA3, AP3M2, FNTA, ENC1, LGALS9C, HCAR2, DHRS1, LIPJ, DEUP1, HTR2C, EFNB1, HLA-DRB1, KCNJ11, CHID1, GOLGB1, FBXL18, ELK1, GLOD5,
PRRC2A, AGO2, UTF1, ENPEP, ENOX1, CHRFAM7A, KCTD1, HLA-G, PGCKA1, IFITM10, APCDD1L, FAM241B, KCTD11, SH2D6, CNMD, DSC1, INPP4B, CALHM6, ARMC8, ZBED8L, FBLIM1, FMNL1, FRYL, CA5B, CD14,
CRHBP, C8orf44, GRHL2, C8B, KCTD6, KLF15, KRTAP10-8, C4orf36, MINK1, CACNG8, BBIP1, ASAH1, HSPB2, KANK2, DNAI7, CEACAM1, GDPD2, FLNB, H4C16, CLRN1, BTN2A2, CHD9, CCDC27, CD8B, GABRR1,
CEP83, FIBP, FAM110A, FAM3B, KRTAP20-1, HOXA11, RBL2, C11orf42, FCRL3, ATG4C, IRF1, APOA5, FAM167A, LCE1C, ADGRE2, FKBP1B, GIMAP2, FHDC1, IL34, GBP7, AOC2, SACK1B, IL11, EVA1A, FCHO2,
FLACC1, DNASE2B, ZSCAN1, DUSP6, SANBR, GALNTL5, GJB1, MCRIP1, KRTAP19-3, GPR135, FAM81A, PRR18, FAM47A, LINC02907, IFNA6, ADCY10, DEFB119, KBTBD3, DVL3, FLG2, ITGAL, CNOT6L, CCDC102B, FAM20C, RSRP1,
CTSF, DIO3, ALDH1L1, IFT88, CABLES1, ADAM29, GTF2I, BOC, HMX1, GPR32, CNST, CD274, ECHS1, KRTAP17-1, FGF6, GP2, CD276, LAX1, KRTAP9-8, CSGALNACT2, IL2RA, DLGAP3, ILRUN, CDT1, HYCC2,
FOXP1, CCDC61, AMMECR1, BARHL1, GOT1L1, HSF5, KERA, FIZ1, ZBTB32, LCE3C, SMARCA5, AHDC1, CNGA3, FAM174B, E2F7, PGRMC2, BRD1, CCR3, PRPF40B, DCUN1D1, CXCL12, COA1, EMC9, RADX, REPS2,
CDK17, YBX1, HTRA2, FRRS1L, GNAS, HTR5A, C9orf163, PPP2R5B, KRTAP10-6, SOFU1, DLC1, HPGD, LAPTM4B, ALOX5AP, CSPG4, BPIFB6, FHIP2A, ELFN1, FITM1, BAG3, NPHP4, LGI3, WBP1, CREM, H4C1,
CBL, SPI1, FGD5, WIPF2, ADCY4, DEPDC5, ZNF580, POLR3GL, MAPK3, ZXDC, WIPF1, PBX4, FA2H, CARHSP1, WDR77, PRMT8, ASCL2, YIF1A, YIPF4, CPLX2, BPTF, SLC25A28, AKAP10, ADAM12, ELL2,
GOLGA6L9, NUP160

Cells: K-562 (Chronic Myeloid Leukemia Cell Line)
Setup: Timecourse, 14 Days
Phenotype: cell proliferation
